Set: Glycyrrhizic acid_hTERT-HPNE
Species: Homo sapiens
Database: Harmonizome dataset Tahoe Therapeutics Tahoe 100M Perturbation Atlas
Description: Glycyrrhizic acid perturbation in hTERT-HPNE cell line (Tahoe Therapeutics)
Set type: drug perturbation
Association: gene-drug perturbation associations by differential expression of gene following drug perturbation
Measurement: gene expression by RNA-seq

Increased expression (100):
- ADAMTS6 (ADAM metallopeptidase with thrombospondin type 1 motif 6)
- KCNMA1 (potassium calcium-activated channel subfamily M alpha 1)
- HLA-B (major histocompatibility complex, class I, B)
- TGFBI (transforming growth factor beta induced)
- GBE1 (1,4-alpha-glucan branching enzyme 1)
- ACTG1 (actin gamma 1)
- RPL35A (ribosomal protein L35a)
- TRIO (trio Rho guanine nucleotide exchange factor)
- TM4SF1 (transmembrane 4 L six family member 1)
- FLNA (filamin A)
- COL6A1 (collagen type VI alpha 1 chain)
- UBR4 (ubiquitin protein ligase E3 component n-recognin 4)
- IGF2 (insulin like growth factor 2)
- HMGA2 (high mobility group AT-hook 2)
- RPL13A (ribosomal protein L13a)
- HERC4 (HECT and RLD domain containing E3 ubiquitin protein ligase 4)
- ENO2 (enolase 2)
- RPL37A (ribosomal protein L37a)
- INTS6 (integrator complex subunit 6)
- VCL (vinculin)
- TTC3 (tetratricopeptide repeat domain 3)
- RPS16 (ribosomal protein S16)
- MYH9 (myosin heavy chain 9)
- SRRM2 (serine/arginine repetitive matrix 2)
- LPP (LIM domain containing preferred translocation partner in lipoma)
- PAPPA (pappalysin 1)
- JARID2 (jumonji and AT-rich interaction domain containing 2)
- BIRC6 (baculoviral IAP repeat containing 6)
- ADAMTS16 (ADAM metallopeptidase with thrombospondin type 1 motif 16)
- EEF1G (eukaryotic translation elongation factor 1 gamma)
- PKM (pyruvate kinase M1/2)
- EXT1 (exostosin glycosyltransferase 1)
- CABIN1 (calcineurin binding protein 1)
- RPL31 (ribosomal protein L31)
- ATP1B3 (ATPase Na+/K+ transporting subunit beta 3)
- MBD5 (methyl-CpG binding domain protein 5)
- EGFR (epidermal growth factor receptor)
- RABGEF1 (RAB guanine nucleotide exchange factor 1)
- RPS13 (ribosomal protein S13)
- HERPUD1 (homocysteine inducible ER protein with ubiquitin like domain 1)
- MICAL2 (microtubule associated monooxygenase, calponin and LIM domain containing 2)
- BRAF (B-Raf proto-oncogene, serine/threonine kinase)
- MCL1 (MCL1 apoptosis regulator, BCL2 family member)
- P4HB (prolyl 4-hydroxylase subunit beta)
- LRBA (LPS responsive beige-like anchor protein)
- KIAA1217 (KIAA1217)
- IMMP2L (inner mitochondrial membrane peptidase subunit 2)
- ANKRD12 (ankyrin repeat domain 12)
- CEMIP (cell migration inducing hyaluronidase 1)
- FN1 (fibronectin 1)
- MSI2 (musashi RNA binding protein 2)
- CD55 (CD55 molecule (Cromer blood group))
- CTBP2 (C-terminal binding protein 2)
- NEDD4 (NEDD4 E3 ubiquitin protein ligase)
- SMYD3 (SET and MYND domain containing 3)
- SNX14 (sorting nexin 14)
- RAD51B (RAD51 paralog B)
- ZSWIM6 (zinc finger SWIM-type containing 6)
- USP15 (ubiquitin specific peptidase 15)
- AFF3 (ALF transcription elongation factor 3)
- POLR2A (RNA polymerase II subunit A)
- MRC2 (mannose receptor C-type 2)
- IFIH1 (interferon induced with helicase C domain 1)
- BTBD9 (BTB domain containing 9)
- MEIS1 (Meis homeobox 1)
- GOLGB1 (golgin B1)
- GREM1 (gremlin 1, DAN family BMP antagonist)
- MDM2 (MDM2 proto-oncogene)
- MMP12 (matrix metallopeptidase 12)
- NBEAL1 (neurobeachin like 1)
- DTNA (dystrobrevin alpha)
- CDPF1 (cysteine rich DPF motif domain containing 1)
- COG5 (component of oligomeric golgi complex 5)
- SLC16A3 (solute carrier family 16 member 3)
- PPFIA1 (PPFI scaffold protein A1)
- ATG7 (autophagy related 7)
- TMEM158 (transmembrane protein 158)
- EGR1 (early growth response 1)
- ITGA3 (integrin subunit alpha 3)
- SAMD4A (sterile alpha motif domain containing 4A)
- DSCAM (DS cell adhesion molecule)
- PDLIM5 (PDZ and LIM domain 5)
- TTC17 (tetratricopeptide repeat domain 17)
- FKBP10 (FKBP prolyl isomerase 10)
- THBS1 (thrombospondin 1)
- NBAS (NBAS subunit of NRZ tethering complex)
- BRD2 (bromodomain containing 2)
- AEBP2 (AE binding protein 2)
- EEF2 (eukaryotic translation elongation factor 2)
- RAB1A (RAB1A, member RAS oncogene family)
- FUS (FUS DNA/RNA binding protein)
- FRMPD4 (FERM and PDZ domain containing 4)
- EIF2S2 (eukaryotic translation initiation factor 2 subunit beta)
- RPL30 (ribosomal protein L30)
- MAP4K3 (mitogen-activated protein kinase kinase kinase kinase 3)
- RPS29 (ribosomal protein S29)
- VTI1A (vesicle transport through interaction with t-SNAREs 1A)
- SEC16A (SEC16 homolog A, endoplasmic reticulum export factor)
- MMP2 (matrix metallopeptidase 2)
- CREBBP (CREB binding lysine acetyltransferase)

Decreased expression (100):
- VIM (vimentin)
- STC1 (stanniocalcin 1)
- AKAP12 (A-kinase anchoring protein 12)
- INHBA (inhibin subunit beta A)
- COL6A3 (collagen type VI alpha 3 chain)
- ITGB1 (integrin subunit beta 1)
- COL1A2 (collagen type I alpha 2 chain)
- MYO10 (myosin X)
- HSP90B1 (heat shock protein 90 beta family member 1)
- ELL2 (elongation factor for RNA polymerase II 2)
- EMP1 (epithelial membrane protein 1)
- FAM13A (family with sequence similarity 13 member A)
- UACA (uveal autoantigen with coiled-coil domains and ankyrin repeats)
- PLOD2 (procollagen-lysine,2-oxoglutarate 5-dioxygenase 2)
- ASPH (aspartate beta-hydroxylase)
- CXCL8 (C-X-C motif chemokine ligand 8)
- NALF1 (NALCN channel auxiliary factor 1)
- ERO1A (endoplasmic reticulum oxidoreductase 1 alpha)
- MMP1 (matrix metallopeptidase 1)
- MAP4K4 (mitogen-activated protein kinase kinase kinase kinase 4)
- MMAB (metabolism of cobalamin associated B)
- HSP90AB1 (heat shock protein 90 alpha family class B member 1)
- P4HA1 (prolyl 4-hydroxylase subunit alpha 1)
- TOP2A (DNA topoisomerase II alpha)
- AHNAK (AHNAK nucleoprotein)
- ETS1 (ETS proto-oncogene 1, transcription factor)
- UBR5 (ubiquitin protein ligase E3 component n-recognin 5)
- DCBLD2 (discoidin, CUB and LCCL domain containing 2)
- HILPDA (hypoxia inducible lipid droplet associated)
- OXR1 (oxidation resistance 1)
- SGIP1 (SH3GL interacting endocytic adaptor 1)
- SLC2A3 (solute carrier family 2 member 3)
- NUCKS1 (nuclear casein kinase and cyclin dependent kinase substrate 1)
- PNRC1 (proline rich nuclear receptor coactivator 1)
- TMSB4X (thymosin beta 4 X-linked)
- TMSB10 (thymosin beta 10)
- CALM1 (calmodulin 1)
- CAV1 (caveolin 1)
- ZNF292 (zinc finger protein 292)
- CANX (calnexin)
- MARCKS (myristoylated alanine rich protein kinase C substrate)
- IER3 (immediate early response 3)
- CENPF (centromere protein F)
- ARL6IP1 (ARL6 interacting reticulophagy regulator 1)
- CAVIN1 (caveolae associated protein 1)
- MAP1B (microtubule associated protein 1B)
- ITGA2 (integrin subunit alpha 2)
- NDRG1 (N-myc downstream regulated 1)
- FTL (ferritin light chain)
- SEPTIN11 (septin 11)
- COL4A1 (collagen type IV alpha 1 chain)
- PRKG1 (protein kinase cGMP-dependent 1)
- TFPI (tissue factor pathway inhibitor)
- CALU (calumenin)
- LGALS1 (galectin 1)
- TIMP1 (TIMP metallopeptidase inhibitor 1)
- MED13L (mediator complex subunit 13L)
- RAI14 (retinoic acid induced 14)
- PITPNC1 (phosphatidylinositol transfer protein cytoplasmic 1)
- MAP3K5 (mitogen-activated protein kinase kinase kinase 5)
- MT2A (metallothionein 2A)
- YBX1 (Y-box binding protein 1)
- REV3L (REV3 like, DNA directed polymerase zeta catalytic subunit)
- NPM1 (nucleophosmin 1)
- RTN4 (reticulon 4)
- B2M (beta-2-microglobulin)
- RUNX1 (RUNX family transcription factor 1)
- TPM4 (tropomyosin 4)
- STAT3 (signal transducer and activator of transcription 3)
- COL4A2 (collagen type IV alpha 2 chain)
- DLG1 (discs large MAGUK scaffold protein 1)
- ADAM9 (ADAM metallopeptidase domain 9)
- ADM (adrenomedullin)
- DST (dystonin)
- NPEPPS (aminopeptidase puromycin sensitive)
- TPM3 (tropomyosin 3)
- RNF145 (ring finger protein 145)
- ATP2B1 (ATPase plasma membrane Ca2+ transporting 1)
- CCDC47 (coiled-coil domain containing 47)
- MXI1 (MAX interactor 1, dimerization protein)
- NAMPT (nicotinamide phosphoribosyltransferase)
- S100A10 (S100 calcium binding protein A10)
- H3-3B (H3.3 histone B)
- OGA (O-GlcNAcase)
- FRMD4A (FERM domain containing 4A)
- RBPJ (recombination signal binding protein for immunoglobulin kappa J region)
- ADAMTS12 (ADAM metallopeptidase with thrombospondin type 1 motif 12)
- FNDC3B (fibronectin type III domain containing 3B)
- CCDC102B (coiled-coil domain containing 102B)
- AP3B1 (adaptor related protein complex 3 subunit beta 1)
- RICTOR (RPTOR independent companion of MTOR complex 2)
- KDM3A (lysine demethylase 3A)
- PCBP2 (poly(rC) binding protein 2)
- GARS1 (glycyl-tRNA synthetase 1)
- ATP8B1 (ATPase phospholipid transporting 8B1)
- EIF4A1 (eukaryotic translation initiation factor 4A1)
- ETV3 (ETS variant transcription factor 3)
- EHD2 (EH domain containing 2)
- PLPP3 (phospholipid phosphatase 3)
- ABI3BP (ABI family member 3 binding protein)
